BRD-A06352508_SB 218078_MCF7_6.0_h_10.0_um
Homo sapiens, Harmonizome dataset LINCS L1000 CMAP Signatures of Differentially Expressed Genes for Small Molecules

Set type: small molecule perturbation
Association: gene-small molecule associations by differential expression of gene following small molecule perturbation
Measurement: gene expression by L1000 assay

Increased expression (141):
1060P11.3, ADO, AKR7A3, ALB, ANXA4, AP3S1, ARHGAP29, ARL4C, ATF3, BEX4, BHLHE41, BTG2, BTG3, C3, CA2, CCL20, CCN2, CD44, CD52, CD74, CD9, CDC42EP3, CDKN1A, CFB, CHI3L1,
CHST15, CLCA4, CLEC2B, COL11A1, COL6A1, COL6A2, CPB1, CTSK, CXADR, CXCL10, DCK, DDIT4, EGR1, EGR2, EHF, EMP1, ENC1, EPAS1, ETS2, EVI2A, FCGBP, FEZ1, FGFR2, FGFR3, FHL1,
FKBP1A, FOSL1, FOXG1, GADD45A, GDF15, GJA1, GLS, GNA15, GPNMB, GREM1, GUCY1A1, H1-2, H2AC6, H2BC12, H2BC12L, H2BC5, HDAC9, HLA-B, HLA-DQA1, IER3, IGFBP7, IL32, IL7R, ITGAM, JAG1,
KCNJ2, KHDC4, KRT19, KRT6B, LAMP2, LDHB, LDOC1, LGALS1, LTB, MACROH2A1, MAFF, MAOA, MCTP1, MEF2C, MEIS2, MFAP5, MS4A12, MSLN, MVP, MXRA5, MYBL1, MYOF, MYRF, NFKBIA, NPTX2,
NT5E, OLFM4, PDE4DIP, PEA15, PLVAP, POSTN, PSAP, PTGS1, PTX3, QPCT, RAB40B, RAMP1, RAP2C, RASGRP1, RGCC, S100A8, SCG2, SCG5, SERPINF1, SESN1, SHOX2, SLC5A6, SOCS2, SOD2, SPON1,
SPRY1, SST, SULF1, THBS2, THY1, TMEM158, TPD52, TPP1, TXNIP, VCAN, VTCN1, WLS, XIST, ZBTB18, ZFP36L1, ZMAT3

Decreased expression (129):
BASP1, HOXC10, TMEM100, PSMG1, NET1, RABGAP1, AURKA, SPTBN1, TNC, GPRC5A, RPS11, EIF5A, GSPT1, ZC3H4, TSPAN8, AGR2, STOM, SLC16A4, IGF1R, TFPI, CDKN3, CEACAM5, IGFBP4, LXN, KYNU,
RPP25, SNX11, JMJD6, ITM2A, PTMA, DNAJB1, GINS2, POLE2, GABPB1, SEPHS1, PLK1, NUCKS1, ALDH1A1, TMX4, HMGCS1, AQP3, PTGES, CFH, STXBP2, CHST11, SLIRP, IGKV1-5, UGDH, KIAA0485, AKR1C2,
STAR, TSC22D2, CEBPA, PARP2, EED, RAD51C, SOBP, SCEL, DLGAP5, UBE2S, TTK, ZWILCH, AK4, CDH2, C7, BARD1, SERPING1, FOXO3, AKR1C1, SRSF3, TUBA4A, CDC20, RPP38, KANK2, C2CD2,
TBX2, UBE2C, UBE3C, HOXC6, KIF23, ZMYM2, BLM, PRC1, BEX3, CCNF, JARID2, RARRES1, KIF20A, ADGRG2, GADD45B, MARCKS, SOX4, RGS1, KLHL7, BAMBI, CXCL12, PWP1, JPT1, OPN3, CNOT7,
AKAP12, CENPA, MET, HSPA1A, KIF14, CA12, NFIB, IGFBP5, ALDH3A1, ATP9A, NR2F2, CCNA2, SYNCRIP, HMMR, NRIP3, JADE2, TIPIN, DDX10, RPL38, DLC1, GTPBP8, SLC26A2, NRIP1, HSPA2, MBP,
SLC27A2, PSMD11, ANP32B, AKR1B10
